Organism: Homo sapiens
Source: Harmonizome dataset Carcinogenome Chemical Perturbation Carcinogenicity Signatures
Set type: small molecule perturbation
Association: gene-small molecule perturbation associations by differential expression of gene following small molecule perturbation
Measurement: gene expression by L1000 assay

Increased expression (631):
E2F2, RPL39L, EPHB2, NOL3, ABHD6, SYNE2, DENND2D, CCDC85B, STIMATE, LOXL1, PRKCH, OXCT1, STAP2, P4HTM, CCNF, GAA, TATDN2, MCOLN1, TBP, SLC35A1, DDR1, CARMIL1, SLC75A1, NOTCH1, MLLT11,
INPP4B, SMIM40, CAPN1, BACE2, ST3GAL5, CHMP6, RELB, UBQLN2, DNMT3A, CDPF1, CXCR4, INSIG1, NR1H2, NELFA, ADRB2, NR3C1, MELK, TIAM1, PCDHB11, FZD7, RRS1, VAV3, CHAD, ETS1, PPARG,
BTK, PEX11A, DYRK3, CCL24, STXBP1, TRPV4, KIFBP, SLC16A2, DYNLT3, MAPK7, IL3RA, ADAM10, NOX1, MAPK3, SLC22A1, GLCE, CRYZL1, ATXN7L1, ADGRE5, LPAR2, NANOS2, MARCHF2, TBXA2R, NEO1, GALR2,
PHKG2, HDGFL3, GATA3, SEC22B, CPB1, CSK, PRSS22, THBS4, CEP57, MAPKAPK5, GPT, KIF14, GRK1, GPER1, ATOH1, COXFA4L2, FN3K, SP2, GHR, SLC8B1, FBXL5, VPS33A, RBM47, PMAIP1, RNF146,
KDM8, SLC38A4, OLIG2, TLR4, GRAMD4, SYTL3, RNF11, CYP2J2, GARRE1, CD3E, ZBTB39, MLYCD, COL9A1, SORBS3, EVA1B, SLC35A3, MATN4, PLA2G2A, NSD2, LILRB1, APOBEC3F, CCDC25, FKBP5, CRY2, ELMO3,
SSTR1, CCDC85C, MAPK4, SHOX, ETNK2, GABPA, FCGRT, LDAH, GZMB, PRR36, ZBTB7B, FETUB, ARHGAP11A, OTUB2, KHK, LMNB1, KLC3, ARPC4-TTLL3, SOCS2, BCL2L10, TRAPPC10, AFF3, PTTG1IP, PRKCG, MICB,
TEDC2, DEPDC5, L2HGDH, POU3F3, JADE2, FRYL, XYLT2, DCAF11, SLC10A1, LEF1, NSD1, ADRA1D, SP3, NR1I3, MAP7, CYCS, ACSM2A, AEBP1, BRDT, ZNF428, DRD4, ADGRG1, CDC37L1, KCNA3, MAPKAPK2,
CD8A, KLF15, EPN2, OXT, KIAA0232, ROCK1, CDX4, WDR62, RAB28, WNT7B, KLRC1, CCDC88C, KIT, CMA1, RBM38, CNTFR, KCNG2, ADIRF, LILRB2, POM121, FAM193A, ITGA5, USP11, TM7SF2, GZMH,
LRRN2, AIG1, COL6A2, ZNHIT2, FRY, TLR2, COL11A2, TPK1, CGRRF1, THRA, ZBTB7C, CNPY3, MBNL1, CNMD, CTIF, CD247, CCDC81, FANCE, SMAD3, SLC22A17, EPHX3, ULK1, EVX1, ZNF358, INPP5J,
CHERP, CTBP1, TAF1A, ZBTB25, HPX, HPR, MATN1, MED31, OSBP2, MAP3K5, GPN3, CAPRIN1, WNT16, HIP1R, ADCYAP1R1, ADD1, PNPLA6, EML2, C8B, PCOLCE2, SBNO2, IDUA, TPD52L1, LRP10, CACNA1B,
BRMS1L, ITIH4, RIC8B, LETM1, CBARP, ADAM11, RAB26, KCNH4, FGGY, FUT3, DHRS4, PKN1, ADPRH, ATP2C2, EID1, DAND5, SGCA, NOD2, STATH, PARM1, MAN2B2, KIF5C, TGIF1, NTN3, FGF8,
FBXO38, HEYL, FBXO24, CACNA1E, GZMM, VGLL4, PLEKHA6, FNDC11, NDC80, EZR, TSC22D3, C1RL, TAF5L, ARHGAP4, MRFAP1L1, HLX, SLC66A3, ALOX5, PAX1, SQOR, ZAP70, CYP4F2, SIGLEC9, CELF2, E2F8,
METTL4, MMP23B, GRAP2, SHH, CALCB, SPRED2, SMURF1, LRPAP1, LMX1B, IREB2, KDM4D, LILRA5, RARA, IL4, KCNJ9, RASA4, SOD1, PPARGC1A, RBM15B, RMC1, EXO1, CCDC134, FOXD2, EPHA3, ATAD5,
ABCB11, CTR9, PIAS4, C8A, NKG7, MTM1, AGXT, SLC25A2, PRELP, CYB5R2, SLC27A2, YIPF3, PLA2G2E, HAO2, TNP1, KIF15, C8G, IKZF4, TPSD1, ANGPTL7, GJA8, ACADSB, CPT1A, SULF1, KLRD1,
CNTN2, ADM2, GPM6A, HIP1, PDCD1, SLC43A3, ADGRB1, FAT4, KISS1, CHD8, LHX5, RGS14, DNM2, CASP5, RSPH6A, RAB3A, BICRAL, IL10RB, KLRC4-KLRK1, COMP, CLDN14, SKA1, CDC25A, CDHR1, CSPG4,
MGA, PCNX1, TRIM62, CEBPD, GPR68, PKLR, TNFRSF1B, CT55, H2BC9, ICAM5, AIDA, GJA3, PGGHG, KIF17, TRAM2, LMAN1L, NRDE2, ABCA3, BGN, CDK4, KLRC3, NHLH1, KBTBD4, FKBP8, IRF2,
TBX21, DGKH, CSDC2, CAMK1, GNAT2, REL, MMP2, NGB, PAAF1, SHC3, HTATIP2, CCL2, TMSB4Y, CXCR3, VTN, MN1, QTRT2, CLEC2D, LY6G6F-LY6G6D, SOCS3, NOTCH2, PHLPP1, TUBB6, PCDHGB6, NRF1,
GPATCH1, KHDRBS3, PSMC3IP, NOC4L, ZNF141, RRAGB, ETFDH, GLUL, RCBTB2, GRIK4, DTX3, CACNB2, MYL7, MASP2, ETS2, PDE1B, EDN2, KANK3, CPPED1, SLC33A1, APOBR, LOC128966622, DNA2, EYA1, TMEM14A,
HOXD9, INPP4A, ZYX, BCOR, KRCC1, APPL2, FUT6, RAB1B, BCL7B, SRF, PTBP3, FAM53B, UGT2B4, MAGEC2, IL5, WDR43, PPP4R3A, DPYS, MMP17, TAF11, WHR1, ARL15, NUCKS1, ACAN, MEGF6,
CLPTM1, GNE, ZBTB14, EVL, KCNAB3, CHRNE, CAMK1D, TMA16, FIS1, PCDHA10, CDHR5, ABHD8, GRAPL, LILRB4, MAP3K20, SMARCA2, PRKAG1, SLC22A7, RNF5, LNPEP, SLC22A5, PPARD, JAK2, NCBP3, H1-3,
ZNF180, TAF6L, CPAP, CRYGC, SCARA3, EHHADH, CYP21A2, CCL4, SMPD3, FZD8, ACOT7, ZNF654, NMUR1, LPO, UPB1, ALDH1L1, TAF5, LIME1, COL4A1, TCF20, ZNF528, BRAF, YIF1B, PDE4B, AANAT,
SLC22A2, MVP, WNT4, EPHB6, SDHB, PRRG3, LRFN3, NPIPB6, TAC4, UST, ZC4H2, NFYB, SYTL2, TYW2, COPS7A, FLVCR2, LRRC41, FOXO3, ABR, KCND1, ANKFY1, LOC107987479, ZBTB48, CILK1, PID1,
CD6, NUDT6, CSPG5, TRAK2, CIDEA, ZEB2, LOC122526780, RAB30, ARID5A, MMP3, OVOL1, OS9, ICAM1, QRICH1, RAB4B, ITGAL, CAPN5, ATP1A3, FCHO1, CTSS, MROH7, TESMIN, ZDHHC13, ITIH1, PINK1,
PER1, TNRC6B, SH3YL1, CNPY3-GNMT, PCDHB13, GLRX, COL13A1, JRKL, ZNF423, HMHB1, CATSPERG, CREBBP, LOC124906280, TOP3B, P2RX1, TUT1, SBF1, SPAG1, GCGR, HCN2, NFE2L2, SNRNP27, PCGF3, KCNA10, NCOA3,
ANGPTL4, EGR3, CCKAR, LAG3, OPRL1, TPBG, TRPM6, TBC1D10C, GATAD2A, PLD3, DNAJC13, CASS4, MFSD1, BAAT, S100A5, FES, HSPB2, FOCAD, TCP11, ARSA, SFMBT1, DRP2, GRM2, KCNK12, HOOK2,
IL18BP, FAM20B, TNIP3, HOXA3, CDC50A, SLC6A9

Decreased expression (298):
MRPS2, TRIB3, TARBP1, CCNB2, PCNA, GNAS, PEG10, GTPBP8, CRYZ, HERPUD1, VDAC1, HMG20B, DSG2, DNM1L, UBE3C, ABL1, GDF15, DNAJA3, MRPS16, PECR, MRPL58, CCNB1, LOC124907782, CDC20, SLC7A5,
NUP85, LDHD, FBXL12, HSD17B11, IARS2, DHRS7, TSPAN4, CD320, TIMM9, ITGB1BP1, HACD3, FASTKD5, VAT1, PPP2R3C, PLK1, TM9SF2, DERA, PKIG, NGRN, CDC25B, C2CD5, CRELD2, ELAC2, TCTN1, NR0B2,
FAIM, TLCD3A, ZW10, MYLK, ST6GALNAC2, MAN1B1, EGF, LAGE3, BCS1L, SLC25A13, ITFG1, KLHL21, ALDH9A1, MRPS7, CHMP4B, RALA, ALDH7A1, GTF3A, RGS2, CARS2, HMGCS1, GOLGA8A, UBAP2, SLC25A36, OXA1L,
PHKA1, YTHDF1, MAIP1, CNDP2, CYP19A1, NME2, FAM53C, PDLIM1, ADSL, EXOSC8, EHBP1, POLR2H, ACAA1, NXN, MRTO4, ANKRD10, RWDD1, YARS2, PLOD1, SSNA1, TARBP2, AHCY, E2F6, OSBPL9, ITGB3BP,
NXT1, BTBD3, NRIP1, CTNND1, TLE1, RRP12, ATF4, EIF3B, KIZ, PSMB8, RFC2, CCP110, EIF3CL, TUFM, TOMM6, FAM50A, ANAPC1, TMED3, ENTR1, NFKBIE, ALAS1, UTP20, IMPDH2, MUC6, NDUFS2,
MRPS11, DDX47, UTP6, CASP7, PEG3, NCKAP1, RHOBTB1, PTCD3, EXT1, RNF220, RBM5, HLA-DMB, FASTKD3, NKRF, PRR7, TPST1, UCKL1, EIF3I, UPP1, RBCK1, HEBP1, MRPL46, UAP1L1, POGLUT2, ISG20L2,
SMAD5, RPL9, RTCA, KPNA3, RPS27L, TMEM214, SH3GL1, PDCD6, ENY2, PLEKHA5, EIF4G1, PRDX1, NME1, LIPF, MDH1, IFRD2, NVL, NOL11, UQCC1, G6PC3, PPP1R9A, CTSC, FFAR1, SSBP2, AKR1B1,
NR2F6, VAMP7, RPL10A, APRT, PIK3C2G, RANGRF, RCC1L, TIMM10, SNAP29, LAMB1, EDF1, IST1, SMG8, MRPL57, ABCF3, RPS3A, BICD1, UBC, UQCR10, SNX11, REEP5, CHCHD2, ZNF593, METTL25B, IARS1,
HERC6, RPS4X, PFDN2, ABCA8, ERBB2, LSM7, MOSPD1, EMC8, EXD2, ENC1, NUDT15, PRPF4, RPS10, ANAPC5, NDUFB3, GLB1, ACTR1B, BOLA2B, DNAJC24, MRPL23, SATB1, TIPRL, SLIRP, WDR12, PARN,
RSRP1, DKC1, INTS3, CHKA, ALDH1A1, UQCRH, SULT1C4, SESN1, GDPD5, FOLH1, EIF2D, CDC16, FNTA, RPL12, RPL41, SPRYD7, PTK7, RPLP1, MPHOSPH6, SYNC, MTRR, DEPTOR, SPATS2, DENR, REV3L,
CAPN3, METTL22, TPT1, ZNF133, AK4, A2M, PTBP1, IMP4, ATP6V1G1, TIMM8B, NT5DC2, NOP56, ZNF345, CHST7, RPL38, LCMT1, ARID5B, TUBA1B, TIMM13, RPS27, HLA-DOB, NAT9, CZIB, ITM2B, RPLP0,
NANS, FJX1, TSKU, SEC61B, MTIF2, ACSL3, ARHGAP15, GPC4, TM4SF4, EXTL2, GNG4, ESF1, COA3, MRPL15, EIF3L, SLC2A6, SOBP, PSMD8, RPS18, MAP4K4, LAMTOR5, PLS3, SHPK

Set: CRCGN012_HEPG2_24H:L12
tryptophan 1.25 um perturbation at 24 h in HEPG2 (Carcinogenome)
